Organism: Homo sapiens
Source: ChEA3 benchmark signatures
Content: genes that go up after a single transcription factor is knocked out, knocked down or overexpressed (GEO study)

Genes (165):
ABCC6 RHOBTB1 KRTAP19-3 PHEX SLC5A8 CATSPERT LRFN2 RAD51 NLRP14 PRODH2 MRGBP TSPO2 HRNR NRN1L KCNH5 PROM2 PCK1 RHOV MYOT GDF15 AJAP1 GLIPR1L2 FAM131B GUCA2A SLC36A3
IL21 FERD3L GPM6A UCP1 BOLA1 FAM167A CYLC1 MYBPHL GRM3 A4GALT CHRNA2 SLC26A1 PHOX2B TAT RNF112 TMEM163 FAM229A ZMYND12 KCNF1 FGF6 TTLL7 TFEC CLCN2 FRMD3 BMP10
HHIPL2 ATF7IP2 SLC25A41 KLHL14 IDI2 PRM1 CCNB2 NPY2R ANGPT4 TCTN2 CDK5R2 PER2 DRC9 NEB LARGE2 HOXD4 DNAI3 CABS1 SIX6 ALPG CIART SVOPL CCDC172 CFD SH2D1A
CSN1S2AP CSHL1 GATA3 FBXO43 THBS4 DKK3 HAMP HSH2D IL33 NECAB3 MFAP4 SCEL CHODL ADH1A F11 SCG2 STX1B TMEM202 BMAL2 ACTA1 MSANTD1 CELF6 CPZ SLN APOBEC4
GRIK3 FAM221A HTR1F NCAPG ADAM3A KYNU CCN2 GDNF CFAP65 DNAI4 PTPRC TBR1 FGF12 LAT2 TMEM72 ESCO2 LONRF1 SPINT4 KIF22 XIST ZBTB16 OTOP1 VSTM2A PRKCQ SERPINB2
CYP2E1 SDR16C6P KERA CCNB1IP1 SLC66A2 MYL7 GC RASGEF1C PLAC8L1 CCL11 RHAG DEFB103A GLRB UPP2 ANKRD1 BEX1 PRSS35 CLDN16 CHSY3 SPAG1 CALCOCO2 RNF24 SLC5A12 FSTL5 ACVR1C
NXPH1 S100G IZUMO3 INMT MPP4 RAD54B CYP2W1 VIT SYT16 NOG KRTAP11-1 RFX4 KRTAP4-1 NEFM TNFRSF11B

Experiment: GATA4 KO FMOUSE GSE5500 CREEDSID GENE 739 UP
